# Walls Lysosomes Immunoglobulins Rupture GSE122897 1

Organism: Homo sapiens
Source: Enrichr library RNAseq Automatic GEO Signatures Human
Set type: genes differentially expressed between conditions of a GEO RNA-seq study

Up-regulated or higher (250):
ABCC1 ABRACL AC016739.2 AC093616.4 AD000671.6 ADAMTS2 ADSS2 ADTRP AEN AHR ANPEP ANXA1 ANXA2 AP3S1 ARF4 ARHGAP18 ARHGEF19 ARL4C ARPC1B ARPC2 ASAP1 ATP1A1 B4GALT1 BASP1 BAX
BIRC2 BMP1 C11orf24 C5AR1 CASP4 CBFB CBLB CBX8 CD109 CD55 CD99P1 CDC42SE1 CDKN1A CHPF2 CHST11 CKAP4 CLCF1 COL1A1 COL1A2 COL3A1 COL5A1 COL5A2 CTBS CTSZ CUX1
DAP DGKA DOCK5 DRAM1 DUSP1 E2F3 ELF4 ELK3 ELOVL1 EMILIN2 EMP3 ENG F2R FAP FAS FBN1 FCGR3A FERMT3 FKBP11 FN1 FNDC3B FRMD8 FSTL3 FXYD5 GALNT10
GALNT2 GLRX GOLGA3 HDIP1 HDLBP HOXB2 HSP90B1 HYCC1 HYPK IFI16 IFI30 IKBKE IL1R1 IL21R INHBA ITGAV ITGB1 ITPRIP ITPRIPL2 JAK3 KCNN4 KDELR2 KIFC3 KLHL35 KRT18
LACTB LAMB3 LASP1 LBX2 LDHA LGMN LIF LIMK2 LINC03124 LOXL2 MANF MAP2K3 MCL1 MDM2 MEX3B MFSD12 MGAT2 MGP MICB MLKL MMP19 MORF4L2 MPZL1 MTHFD1L MVP
MYL12A MYL12B NANS NAV1 NEDD9 NIBAN2 NLRC5 NNMT NOP10 NPLOC4 ORAI2 OSBPL8 P3H1 P4HA3 PACS1 PAPSS2 PARP12 PDIA3 PGAP6 PGM2L1 PHTF2 PLEKHN1 PLIN3 PLK3 PLOD1
PMM2 POFUT2 POSTN PPIB PTBP3 PTP4A1 RAB31 RAPH1 RASSF1 RCN3 RFLNB RGS1 RGS2 RNF145 RNF19B RNF217 RNF24 RP11-295K3.1 RPS27L RRBP1 RUNX1 RUNX2 S100A11 SAMD9 SAR1A
SCO2 SDSL SEC22B SEC24D SELENOS SERPINE1 SERPINH1 SH3KBP1 SHC1 SKIL SLC12A6 SLC16A3 SLC17A9 SLC20A1 SLC2A3 SLC30A7 SLC35A2 SLC39A7 SLC6A6 SLC7A6 SMG9 SOX4 SPARC SSH1 ST3GAL1
STAT1 STAT2 STK17A STK17B STK38 STXBP5 SULF1 SURF4 SUSD6 TBC1D2 TES TGFB1 TGFBR1 TGIF1 THBS1 THBS2 TIGAR TIMP1 TMEM165 TMEM167A TMEM214 TMF1 TNFAIP3 TNFAIP6 TNFRSF10B
TNFRSF10D TNFRSF12A TPM4 TRIM22 TRIM27 TSHZ3 TTC7A TUBA1C TYMP UBE2F UBE2Q1 UBE2Q2 UBE2Z UBTD1 ULBP1 ULBP2 VCAN VMP1 VOPP1 WARS1 XBP1 ZC3H12A ZC3HAV1 ZFP69B ZNF217

Down-regulated or lower (250):
ABCC8, ACACB, ACAT1, ACO2, ACSS1, ACVR1C, ADCY1, ADGRL3, ADRB1, AFF3, AIFM3, AK9, ALDH1L1, ALDH3A2, ALDH4A1, ALDH6A1, ALKAL2, ALX4, ANGPT4, ANGPTL1, ANKRD34C, ANKS1B, APOB, ARHGAP6, ARK2C,
ATL2, ATP1A4, ATP5F1A, ATPAF1, B3GALT1, BEX2, BPHL, BRSK2, C12orf43, CA11, CAB39L, CACNA1A, CADM1, CAMK2A, CAMK2G, CELF4, CEP68, CKB, CKMT2, CLCN2, CLEC9A, CLIC5, CNTFR, COL20A1, CPNE9,
CTNNA3, CTTNBP2, DBP, DEGS2, DES, DGCR6, DGKB, DGKG, DHTKD1, DLG2, DMAC1, DNAJC18, DOCK3, DPP6, ECI1, ECRG4, EDA, ENTPD2, EPHB6, EPHX2, FANCC, FAR2P2, FBXO16, FGF13, FHOD3,
FREM1, FRMD1, FZD3, GAD1, GALNT16, GATD3, GCDH, GHITM, GJB6, GKAP1, GPC5, GPR20, GREB1, GRIK5, GRIN2A, GSTM5, HADH, HIF3A, HOMER2, HR, HS6ST3, HSD17B14, IGFN1, IGSF1, IL17B,
IL20RA, INPP5J, ITPK1, KANK4, KCNA2, KCNIP3, KCNJ11, KCNMA1, KCNT1, KLHL23, KLKB1, L3MBTL4, LCN12, LDHD, LGI1, LRRC10B, LRRC37A17P, LRRC75B, LUZP2, MACROD2, MAOA, MAP2K6, MAPK4, MCCC1, MICOS10-NBL1,
MOB2, MPPED2, MROH5, MRPL35, MTMR7, MYH14, MYO3A, NAALAD2, NAP1L2, NAP1L5, NDUFC1, NECAB1, NECAB3, NFS1, NIPSNAP2, NOS1, NOXA1, NPTXR, NPY1R, NR3C2, NRG2, NRIP2, NSG1, NTN1, NUDT7,
OAZ2, ODAD1, OGDHL, OPCML, PAIP2B, PAK4, PANK1, PAQR8, PCCA, PCDH20, PCP4L1, PDZRN4, PEG10, PEG3, PER3, PIP5K1B, PKD1L2, PNCK, POMC, PPARGC1B, PPL, PPM1L, PPP1R1A, PPP1R1B, PPP1R9A,
PPP2R2C, PRODH, PRPH, PSIP1, PTBP2, PTCH1, RAB9B, RABL3, RALGPS1, RBBP4, RBPMS2, RFXAP, RGMA, RIMS3, RNF150, ROGDI, RP5-966M1.6, RXRG, SAMD12, SCAPER, SGPP2, SIRT5, SLC13A3, SLC16A9, SLC22A3,
SLC2A4, SLC38A11, SLC51B, SLCO1A2, SMARCA2, SMIM10L2A, SNAP91, SNCAIP, SOBP, SORCS1, SRCIN1, SRL, STAC2, STOX1, STUM, SYBU, SYP, SYT9, TCEAL2, TDRKH, TEF, TENM1, TERF1, TM7SF2, TMEM18,
TMEM192, TMEM35A, TMEM38B, TMIE, TNFSF18, TPD52, TRPM3, TSNARE1, UNC13C, UNC80, UQCRB, UQCRC2, USP51, VAT1L, VIPR1, WDR17, WFIKKN2, WNK2, WWOX, XK, ZNF252P, ZNF33B, ZNF711, ZNF784, ZNRF3

Study: GSE122897
